GSE199606 3 V 0 RICIN MOUSE
Mus musculus, Enrichr library RummaGEO DrugPerturbations 2025

Study: GSE199606
Set type: genes differentially expressed after treatment with a drug or compound
Resource: https://rummageo.com/

Up-regulated or higher (390):
Crmp1 Mettl1 Rin1 Hspa9 Clu Lcn2 Ptgs2 Plin2 Nek6 Sh3bgrl3 Metrnl Lrg1 Srxn1 Slc39a11 Thap1 Ythdf2 Bdkrb1 Il2ra Nol12 Sfpq Dclk1 Ccz1 Hs3st5 Rmp64 Psrc1
Spred3 Cdc42ep5 Hmga1 Tatdn1 Inhbb Olfm4 Cyrib Ctsz Drd4 Msc Muc17 Grwd1 Rufy3 Tmem95 Steap4 Txnl1 Surf2 Taf1d Sycp2 Mdm2 Rai14 Kcnk1 Thoc6 Ddx20 Rpf2
Has2 Gprin1 Grxcr2 Tuba1c Actr3 Slc32a1 Ptger4 Ipo4 Pgf Mcm10 Ccdc86 Prr16 Crhbp Pus1 Naa15 Igf2bp1 Tbrg4 Pla1a Gpr176 Erfe Tnfsf8 Uck2 Syt12 Mrpl17 Atg9b
Rgs1 Irf7 Ca6 Glra1 Pspc1 Pop1 Lif Nfil3 Il1r1 Aimp2 Ftsj3 Tnfrsf12a Apom Nip7 Nfkbiz Ptp4a1 Nop56 Osmr Rrp36 Cd320 B4galt5 Gfpt2 Mettl16 Nucleolin Tra2b
Hnrnpc Pou3f1 S100a14 Kcnj14 Tsr1 Ramp3 Dnajc2 Tcerg1 Ereg Tnf Serpinb5 Utp18 Ctps1 Rgs8 Srp68 Nhlh1 Ell2 Sbno2 Ifi30 Hp Donson Rasgrf1 Timm10 Bop1 Pfdn4
Enc1 Ivl Gtf2h1 Myd88 Rcan1 Ggct Mdh2 Hmox1 Rhoc Oaf IFI27L2 Adtrp Timm44 Champ1 Slc19a2 Ankrd37 Rpp38 Polr1e Ddx10 Lyset Ikbke Nop58 Sun3 Trmt61a Pa2g4
Rnd3 Nup50 Rnf2 Rhou Elob Prmt3 Adm Phf23 Ch25h Lacc1 Dlx2 Polr1g Pinx1 Ptpn2 Kti12 Rsl1d1 Gpx1 Rpl32 Gfer Nop2 Pdcd1 Pyroxd1 Aebp2 Ccl20 Mrps18b
Snx7 H2ac4 Aen Rrp12 Acod1 Nob1 Poc1a Smndc1 Brix1 Smg5 Hprt1 Arrdc4 Ocstamp Pno1 Rps2 Bcl10 Ccdc43 Ankef1 Oosp1 Dapp1 Gda Cd80 Cmss1 Dtx4 Htr4
Rpl19 Pes1 Tph2 Sephs2 Nhej1 Naa16 Trem2 Smyd5 Padi6 Dlx1 Cd63 Plaur Cnbd2 Ier5l Il20rb Ppp2r2a Pwwp2a Ppp2ca Atox1 Ugcg Rab20 Pdlim7 Igf2bp2 Sra1 Gtf2f1
Bcl3 Lelp1 Memo1 Aaas Ctc1 Cp Srsf3 Alkbh1 Pdk4 Thyn1 Rassf1 Adsl Marcksl1 Prlh Hirip3 Mat1a Psca Ak2 Srm Tmem176a Asns Birc2 Nr5a1 Garin4 Mapkapk2
Tgm1 Bid Litaf Mtnr1b Mtnap1 Spmip1 Txnrd1 Fcf1 Rhbdf2 Tnfrsf9 Anapc7 Pin1 Ptges Marchf5 Fam110c Mrpl54 Glipr1 Cdkn1a Cemip Cstb Cpxm1 St3gal4 Cxcl13 Orm1 Rnf149
Cd14 Ackr1 Rpl12 Mybbp1a Mrm3 Pde12 Bysl Slc16a3 Tgif1 Gtpbp4 Cck Npy Entpd7 Prss16 Tnfrsf11a Bpifb2 Nudcd2 Ppp4r2 Mrpl1 Ambp Aldh1l2 Dis3 Atp4a Chic2 Larp6
Mab21l2 Gnl2 Mab21l3 Efcab3 Hpgds Dcaf13 Shisa4 Asap3 Epha2 Ptrh1 Fut2 Rnh1 Noazfp Atp6v0c Areg Cct3 Nsrp1 Terb2 Adora1 Aoc2 Fhl3 Eif3d Cntf Mrpl45 Ykt6
Rexo2 Bloc1s2 Noc2l Slc7a11 Gnl3 Osm Rps27l Ercc8 Dbx2 Rgs16 Sdad1 Vmp1 Rrp8 Polr1d Mymx Gtf2f2 Inhba Sack1g Tmprss3 Socs3 Ddx27 Sting1 Cyp7b1 Adam30 Slc20a1
Foxh1 Rrp15 Wee2 Eno2 Dspp Lrrc59 Foxs1 Nkx3-1 Pstpip1 Fam50b Myc Krt16 Isg15 Ccl2 Wdr43 Eef1e1 Afg2a Eif6 Dnajc25 Lactb Etf1 Tex46 Lat2 Phlda1 Slc26a4
Abcb1b Timp1 Serpinb2 Wdr46 Fscn1 Odc1 Snrpc Pprc1 Mreg Cul3 Slc35b1 Fst U2af1 Bmal1 Dph5

Down-regulated or lower (353):
Abca2, Abcd1, Acsl1, Adamts10, Adamtsl3, Adcy5, Add3, Adgra3, Adrb1, Ago1, Ahnak, Alcam, Aldh6a1, Ang, Angptl2, Ankrd44, Ankrd63, Apbb1, Aplp2, Arf3, Arhgap21, Arhgef18, Arid1a, Arid2, Arid3b,
Asb13, Atp2a3, Atp6v0d2, Atxn1, Atxn7l3b, B4gat1, Bmp3, Brd3, C1qtnf2, C2cd2, Cadm1, Cadps2, Camk1, Card11, Card6, Ccdc141, Ccnd2, Cdc42ep3, Cdh16, Cdipt, Cep120, Cers4, Chd3, Chd6, Chpt1,
Chst3, Ciroz, Clasp2, Clstn2, Cnn2, Cnnm3, Cobl, Col17a1, Col4a5, Cpm, Cpne5, Cps1, Crebl2, Crim1, Cst11, Ctsf, Cx3cl1, Cyb561a3, Cybrd1, Cyp19a1, Cyp27a1, D5Ertd579e, Daam2, Dcun1d2, Dennd2a,
Dhdh, Dhx57, Dipk2a, Dnaaf9, Dnmt3a, Dock8, Dpp4, Dync1li2, Dynll2, Dyrk2, Efcc1, Ehhadh, Ehmt1, Eif4ebp2, Elovl5, Eml1, Enpp5, Hlf, Epha1, Ephx1, Eva1b, Evi5l, Evl, Exd2, F7,
Fabp1, Faim2, Fam149b, Fam162b, Fam178b, Fam184a, Fam24a, Fam78a, Fgf1, Fgfr3, Fgfr4, Fhl1, Fibin, Fmo2, Fmod, Foxf2, Foxo4, Frmd4a, Frmpd1, Fryl, Fyco1, Fzd2, Ganc, Ggcx, Ggta1,
Gle1, Glis2, Gltp, Gpr155, Gprc6a, Grem2, Grtp1, Gsg1l, Gsn, Gtf2i, Gucy1a2, Hacd3, Hes2, Hey1, Hhip, HLA-DMA, Hnrnpul2, Hpcal4, Hr, Htr2c, Ids, Inpp5a, Jmjd8, Jup, Kank4,
Kat14, Kbtbd13, Kcnf1, Kcnk3, Kcnq1, Kctd7, Kdm1b, Kdr, Kel, KIAA1958, Kif16b, Kifc3, Kmt2d, Lancl1, Lbh, Ldaf1, Lef1, Lmntd1, Lpcat1, Lrp6, Lrrc17, Ltbp4, Lysmd2, Maco1, Macroh2a2,
Mamld1, Mansc1, Maob, Mapk3, Marchf8, Mavs, Mcoln1, Megf6, Mettl24, Mfsd6, Mid1ip1, Mip, Mpv17l, Ms4a12, Mtss1, Mtss2, Myo6, Naalad2, Nck2, Ncstn, Ndrg3, Ndst1, Nfix, Nhlrc2, Nipa1,
Nkain1, Nmur1, Nox1, Nr3c2, Nrn1, Ntn4, Nuak1, Nudcd3, Nup210, Nxpe3, Olfml2a, Osbpl5, Pank1, Pccb, Pcdhac1, Pcmtd2, Pcolce2, Pde5a, Pdk1, Per3, Pfkm, Pgr, Phactr2, Pi4kb, Piezo2,
Pigm, Pik3c2b, Pik3ip1, Pik3r1, Pip4k2b, Plac9, Plcb2, Plce1, Plekha2, Plekha6, Plekhb2, Pltp, Pnkd, Pnpla5, Ppm1l, Ppp1r14a, Prr12, Pskh1, Ptch1, Ptgfr, Ptpn3, Rab6b, Rasgef1a, Rassf3, Rbl2,
Rdm1, Reck, Rere, Rerg, Rflna, Rftn2, Rgs9, RNASE2, Rnase4, Rtn2, Rubcn, Runx1t1, Sall2, Sbk1, Scarf1, Scn3a, Scrn1, Scx, Sec14l3, Sema6c, Septin3, Setd1b, Setd3, Setd7, Sfxn3,
Slain2, Slc13a4, Slc22a23, Slc25a23, Slc27a3, Slc2a8, Slc38a9, Slc39a2, Slc39a3, Slc44a2, Slc48a1, Slc49a4, Slc52a3, Slc9a9, Smad6, Smad9, Smarca2, Smim10l1, Sned1, Sort1, Specc1l, Sptb, Add1, Stk10, Sun1,
Syne2, Synm, Tbx2, Tcf21, Tecrl, Tef, Tet3, Thbs3, Thra, Timp2, Tln2, Tmem109, Tmem201, Tmem278, Tmem38a, Tmem44, Tmem50a, Tmem59, Tnfrsf19, Tnfsf12, Tpcn1, Trerf1, Trim14, Trim35, Trpc6,
Tspan2, Ttc38, Ttl, Tubb4a, Ubn2, Ucn, Ulk2, Vmac, Vps39, Vsnl1, Wdfy4, Wnt10b, Wnt2, Wnt2b, Ypel1, Zbtb14, Zc3h7b, Zfp318, Zfp329, Zfp532, Zfp652, Zfp664, Zfp697, Zfyve21, Zgpat,
Zkscan1, Zmynd11, Znrf3
